Gene list: BROAD-000068-004
Species: Homo sapiens
Database: Harmonizome dataset LINCS L1000 CMAP Chemical Perturbation Consensus Signatures
Set type: small molecule perturbation
Association: gene-small molecule associations by differential expression of gene following small molecule perturbation
Measurement: gene expression by L1000 assay

Increased expression (1):
NFATC3

Decreased expression (3):
- CD40 (CD40 molecule)
- PELO (pelota mRNA surveillance and ribosome rescue factor)
- TIMM17B (translocase of inner mitochondrial membrane 17B)
